Isobutyric-Acid
Homo sapiens, Enrichr library LINCS L1000 Chem Pert Consensus Sigs

Set type: genes differentially expressed after treatment with a drug or compound
Resource: https://maayanlab.cloud/sigcom-lincs/#/Download

Up-regulated or higher (244):
ERAP1, CXCL2, RALB, CEP57, IPO7, ARMC1, CD52, ALDH4A1, DUSP1, WIPF1, REG1A, AKAP12, NRCAM, KCNJ15, NME4, PCNA, VNN1, BPHL, MUC5AC, CTNNAL1, HELLS, COQ8A, CPEB1, ADGRG6, IFI16,
ERLIN1, FYB1, DNAJA3, COL5A2, BHLHE41, ZNF652, PCYOX1, ANXA3, STUB1, GNG12, DLD, SPARC, MATN2, SLC4A4, SCG5, ACP6, PLOD2, HLTF, NBL1, WASHC4, MICB, GOLM1, DDX21, CSE1L, PTEN,
DIRAS3, PLAU, RRAGD, CES2, CCN1, BBX, FXYD5, PDLIM2, ATP6V0E2, ACP5, TRIM14, ITGB1, SFRP1, CDS2, CXCL1, PCK1, NRIP3, RIPK4, ECHS1, JCHAIN, ANXA6, CLIC5, IFI44, IFI27, GPX3,
OAT, KLF6, NOP56, SERPINB1, TFF1, RASA4, PLAAT3, MX1, PNMA1, RSAD2, LUM, IFIT1, ATP6V1D, MSL1, FMO1, HEY2, FKBP14, ADM, PIK3CD, STK10, VIM, POLR2I, STK17A, DDX60, CALD1,
MMP1, PRSS3, PTGER4, PGGHG, NUP85, RPL36, GPR137B, ERAP2, TDRD7, STK38, IFRD2, CD96, LSM5, PITRM1, ALDH1A3, LAMB1, SERPINB2, JPT1, RBM34, ATF3, MSLN, NR3C1, ME2, PRRG4, CXADR,
GSAP, DEGS1, UCHL1, PUF60, ADD3, ADA, CDH2, TDP2, SOBP, PTGER2, SRPX, RCAN1, SERPINE2, RTP4, SELL, MCAM, LAX1, USP18, BIRC7, PSIP1, ALDOB, ASPH, BOP1, CXCL5, NCAPG2,
LIMA1, BCL2A1, OGA, YME1L1, CXCL3, GATA6, CLINT1, RGS5, EHBP1, GNPTAB, AKR7A3, SLC47A1, NHERF1, OPN3, CASP10, LGALS3BP, PPFIBP1, SORD, SSR3, PFKL, TUBA1A, MYH10, SPON1, TPD52, TNFRSF12A,
MMS19, ITGA6, AXL, CCT5, AOC1, LGALS4, CSGALNACT2, TMEM230, AREG, OXA1L, DUOX2, CFI, ZDHHC11, CTBP2, MSN, THBS2, ANXA10, RAB29, COX15, TTC39A, CSRP1, EIF5A, FSTL1, TRAPPC10, PTTG1IP,
HLA-DPB1, BBOX1, ZDHHC6, CASP2, HLA-DQA1, PODXL, NPDC1, TRPV2, BEX1, MCOLN1, ANXA1, C1GALT1, RTCA, TOR1AIP1, PI3, RANBP6, SCG2, PCSK5, PFKP, SLC16A4, GATM, DNTT, FAM111A, TM9SF3, KDM3A,
SLC16A1, AKR7A2, CIAO3, DPYSL3, HBEGF, HOXB7, RNF125, RRM1, HMGCS1, ECHDC3, MCL1, OLFM4, TNFSF4, PDZK1IP1, GPI, PALLD, B3GNT2, RNF130, CAVIN1

Down-regulated or lower (248):
PLPP1, DESI2, ACKR1, CA12, S100A8, COL2A1, MYL5, TCF4, SLC7A11, SORBS1, CALML5, CDK2AP1, PCSK6, GNAI1, NCOA1, TNNI2, PLBD1, CKM, EPS8, CALB1, CST4, ZNF532, SOHLH2, DLK1, HSPB8,
FGF13, HOMER1, KRT23, RBL2, MAGED2, TIMP1, CPA3, SOSTDC1, LEFTY1, FASN, CRISP3, ICA1, ACTA2, GPX7, IFITM1, SIAH2, TPSB2, PLPPR1, PIR, TENT5A, IDE, ATP2A2, PRG2, PTGIS, SERPINA1,
NTRK2, TBC1D9, AGR2, ENO3, PSAT1, F13A1, UCP2, CD9, GNAZ, CHST2, ATP2B2, MAGEA3, MEF2C, FZD6, SLC39A6, EMP2, POSTN, PPP4R3A, COL6A3, PRPS2, SUV39H1, S100A2, TIMM9, TCIM, INHBB,
TNNT1, EMX2, HMGCS2, NFKB1, VAMP8, RIMS2, IGF2BP3, CCDC81, TTN, HSD17B2, MFAP3L, COL4A5, DNMT3A, LTBP1, GRIA2, DPYSL2, WASF1, SCD, AKR1C2, SLC30A1, TMSB15A, AQP1, ENPP2, NAV3, ADAM28,
HMGB3, MOSPD1, SLC38A1, SELENOP, PAEP, CAPN6, CD36, ADAMDEC1, ETNPPL, PCP4, YBX3, CCL21, MYH11, NINJ2, TOX3, IRS2, RHOBTB2, OSR2, CD63, BRD4, INPP5A, MAGEA6, TPSAB1, GNA14, ENPP1,
MS4A1, SNAP25, TF, RNASE1, CDKN3, DBI, MEX3D, AMIGO2, TCL1A, ZBED1, BCL3, ZIC1, CLU, ARL4A, E2F2, ATP2B1, RAD51C, CST1, HP, PDGFC, WWOX, GAD1, FTH1, MANSC1, ADAMTS3,
SYT1, LAPTM4B, SLC27A2, CYB5R2, SGK1, OFD1, AIM2, TNS3, PERP, LYPD3, ASNS, DEPTOR, MARCKS, CXCL13, IFNGR1, CST3, KRT17, TNNC1, CD14, CHRDL1, SERPINF1, NELL2, MYL4, FUCA1, BCAM,
FGFR3, APOD, RELB, RTL8A, FPR1, MAGED1, TNFRSF11B, CAPN1, EBAG9, PLXNA1, ACTA1, RAB11FIP2, COCH, SERPINI1, CLDN10, VCAN, MYO5C, CDKN2A, MAP7, NPY1R, PENK, ARG1, RAP2C, TYMP, MYBPC1,
MB, SLC31A2, ODC1, HSPB3, TRIM29, RIMS3, SCNN1A, PIP, RASA1, NUPR1, TMT1A, TMEM47, SETBP1, MEIS1, LY86, STC1, SERPINA3, S100P, CHMP2A, PPP1R3C, MYLK, RAB9A, SLC24A3, ACTC1, ARPP19,
ARPP21, WIF1, S100A9, RSRC1, DCLK1, PSD3, ACTG2, SLC17A7, KIAA0232, DST, NUSAP1, ADGRG2, LMO3, AKR1C1, SPTSSA, MAPK6, COL15A1, SCRG1, TPD52L1, PLCB1, ZNF586, CCL19, SEC14L1
